nalidixic acid-7367
Homo sapiens, Harmonizome dataset CMAP Signatures of Differentially Expressed Genes for Small Molecules

Set type: small molecule perturbation
Association: gene-small molecule associations by differential expression of gene following small molecule perturbation
Measurement: gene expression by microarray

Increased expression (98):
- SNX13 (sorting nexin 13)
- COL8A1 (collagen type VIII alpha 1 chain)
- PDGFB (platelet derived growth factor subunit B)
- PTPRCAP (protein tyrosine phosphatase receptor type C associated protein)
- CLCN6 (Cl-/H+ antiporter 6)
- CAMSAP1 (calmodulin regulated spectrin associated protein 1)
- FURIN (furin, paired basic amino acid cleaving enzyme)
- TXNRD3 (thioredoxin reductase 3)
- RGS12 (regulator of G protein signaling 12)
- CDHR2 (cadherin related family member 2)
- PDE11A (phosphodiesterase 11A)
- CNNM1 (cyclin and CBS domain divalent metal cation transport mediator 1)
- ZNF358 (zinc finger protein 358)
- KCNA5 (potassium voltage-gated channel subfamily A member 5)
- ESR1 (estrogen receptor 1)
- ZNF276 (zinc finger protein 276)
- HLA-DPA1 (major histocompatibility complex, class II, DP alpha 1)
- PXMP4 (peroxisomal membrane protein 4)
- ANGEL2 (angel homolog 2)
- CYSLTR1 (cysteinyl leukotriene receptor 1)
- ZNF862 (zinc finger protein 862)
- LEF1 (lymphoid enhancer binding factor 1)
- GABRR2 (gamma-aminobutyric acid type A receptor subunit rho2)
- OR12D3 (olfactory receptor family 12 subfamily D member 3)
- VAMP1 (vesicle associated membrane protein 1)
- S1PR1 (sphingosine-1-phosphate receptor 1)
- DOC2B (double C2 domain beta)
- MGAT3 (beta-1,4-mannosyl-glycoprotein 4-beta-N-acetylglucosaminyltransferase)
- PRDM2 (PR/SET domain 2)
- GZMK (granzyme K)
- EXOC6B (exocyst complex component 6B)
- ETV5 (ETS variant transcription factor 5)
- FGF1 (fibroblast growth factor 1)
- EDRF1 (erythroid differentiation regulatory factor 1)
- G3BP1 (G3BP stress granule assembly factor 1)
- UGT2B15 (UDP glucuronosyltransferase family 2 member B15)
- SMARCD1 (SWI/SNF related BAF chromatin remodeling complex subunit D1)
- PPARD (peroxisome proliferator activated receptor delta)
- ANKRD6 (ankyrin repeat domain 6)
- DRD2 (dopamine receptor D2)
- OVGP1 (oviductal glycoprotein 1)
- POU5F1B (POU class 5 homeobox 1B)
- PODNL1 (podocan like 1)
- KRTAP1-3 (keratin associated protein 1-3)
- CASKIN2 (CASK interacting protein 2)
- SPTAN1 (spectrin alpha, non-erythrocytic 1)
- IL15 (interleukin 15)
- LSM14B (LSM family member 14B)
- CACNB1 (calcium voltage-gated channel auxiliary subunit beta 1)
- PRKACG (protein kinase cAMP-activated catalytic subunit gamma)
- TANC2 (tetratricopeptide repeat, ankyrin repeat and coiled-coil containing 2)
- ADAM5 (ADAM metallopeptidase domain 5 (pseudogene))
- TRPC3 (transient receptor potential cation channel subfamily C member 3)
- CHST5 (carbohydrate sulfotransferase 5)
- TG (thyroglobulin)
- CCNT2 (cyclin T2)
- STK24 (serine/threonine kinase 24)
- NAGLU (N-acetyl-alpha-glucosaminidase)
- CACNB3 (calcium voltage-gated channel auxiliary subunit beta 3)
- GRM1 (glutamate metabotropic receptor 1)
- PLEKHO2 (pleckstrin homology domain containing O2)
- TRPV1 (transient receptor potential cation channel subfamily V member 1)
- ASAP3 (ArfGAP with SH3 domain, ankyrin repeat and PH domain 3)
- CSRNP3 (cysteine and serine rich nuclear protein 3)
- ZNF222 (zinc finger protein 222)
- FN1 (fibronectin 1)
- ETV1 (ETS variant transcription factor 1)
- TAOK3 (TAO kinase 3)
- PPIL2 (peptidylprolyl isomerase like 2)
- FARP2 (FERM, ARH/RhoGEF and pleckstrin domain protein 2)
- CEACAM1 (CEA cell adhesion molecule 1)
- ZNF391 (zinc finger protein 391)
- SCNN1D (sodium channel epithelial 1 subunit delta)
- PER3 (period circadian regulator 3)
- ELK4 (ETS transcription factor ELK4)
- TENM4 (teneurin transmembrane protein 4)
- KYNU (kynureninase)
- RUNX1T1 (RUNX1 partner transcriptional co-repressor 1)
- SCG2 (secretogranin II)
- ADGRG1 (adhesion G protein-coupled receptor G1)
- ARAP1 (ArfGAP with RhoGAP domain, ankyrin repeat and PH domain 1)
- NPHS2 (NPHS2 stomatin family member, podocin)
- DPYS (dihydropyrimidinase)
- NLGN1 (neuroligin 1)
- SEC14L4 (SEC14 like lipid binding 4)
- CYP2J2 (cytochrome P450 family 2 subfamily J member 2)
- PAPOLA (poly(A) polymerase alpha)
- LCT (lactase)
- SUGP1 (SURP and G-patch domain containing 1)
- CIB2 (calcium and integrin binding family member 2)
- LARP4B (La ribonucleoprotein 4B)
- CLDN11 (claudin 11)
- PFKL (phosphofructokinase, liver type)
- FAM120C (family with sequence similarity 120 member C)
- MYO5A (myosin VA)
- CA9 (carbonic anhydrase 9)
- RUNDC3B (RUN domain containing 3B)
- SLC1A7 (solute carrier family 1 member 7)

Decreased expression (95):
AAAS, AGBL5, ANG, ASB7, BCKDHA, BCL9, BPNT2, BSPRY, C1orf159, CABYR, CCDC106, CCDC68, CDH7, CENPO, CENPT, CEP112, CILK1, CINP, CLEC10A, CNKSR1, CPAP, CRYBB2P1, CYP26B1, CYP2R1, DHX57,
DRC9, ELP6, ENO2, FBXL4, FBXW12, GLDC, H2AC14, H2AC17, H3C2, HDAC4, KBTBD4, KLF7, LRP5L, MACO1, MAP3K6, MFGE8, MITF, MOXD1, MYL12A, NOL12, NOTCH1, NR1H3, NT5M, NUBPL, NUDT11,
OSMR, P2RX5, P3H4, PGCKA1, PIM2, PLCD1, PPP1R13B, PRICKLE3, RASA2, RIGI, SCRN3, SERPINB2, SLC17A5, SLC22A4, SLC25A40, SLF2, SLITRK5, SMG9, SNHG3, SNIP1, ST20, STAC, STAG3, STARD5, SUGCT,
TAF13, TIMM50, TLR2, TMA16, TMC7, TMEM132A, TMEM62, TNNI3, TNRC6B, TRAPPC14, TTLL7, USP6, WDR19, WWC2, XPNPEP3, ZKSCAN3, ZNF112, ZNF189, ZNF84, ZNHIT2
